# 3-Chloroaniline-200 mg/kg in CMC-Rat-Kidney-1d

Organism: Rattus norvegicus
Source: Enrichr library DrugMatrix
Set type: genes differentially expressed in rat or human cells and tissues after a compound
Resource: https://ntp.niehs.nih.gov/drugmatrix/

Up-regulated or higher (274):
Tmpo, Clcn1, Kgd4, Tmem205, Slc37a4, Nubp1, Nisch, Hipk2, Coa5, Slc17a5, Mrpl16, Ntmt1, Hadh, Hmga2, Ubr5, Crat, Uhrf2, Tspan3, Ddc, Pyroxd2, Khk, Cul3, Eps8l2, Acadvl, Ninj1,
LOC100125365, Retsat, Nsmaf, Abca2, Atp5mc3, Slc25a45, Plbd2, Bdh2, Pnpla2, Kiaa1191, Nr2f6, Cyp4a8, Ctdsp1, Dnaaf9, Inpp5b, Vegfa, S100a16, Mpnd, Popdc2, Lrp1, Kcnt1, Agxt2, Lrp2, Arf4, Pck1,
Cldn7, Rnf19a, Ppp1r1a, Cs, Slc22a18, Niban2, Ndufa5, Sdf2l1, Ip6k1, Fbln5, Igsf11, Mavs, Srsf11, Baat, Manba, Uty, C13h1orf116, Maf, Rab29, Bckdk, Wbp2, Slpi, Mepce, Acsm2, Araf,
Pan3, Ppp1ca, Jup, Fads1, Glyatl2, Pcmtd2, Tubb4b, Xylb, Cyb5a, Myh9, Mrps5, Mmp2, Hcfc1r1, Cnnm3, Cdc42bpb, Ndrg1, Sptbn1, Irf2bpl, Arhgef18, Tbc1d14, Idh3g, Immt, Rere, Cops6, Ncoa1,
Nedd4, Rnf10, Cubn, Efr3a, Pbld1, Eps8, Slc4a4, Kmt2b, Rarres2, Gdi2, Rhoc, Zfc3h1, Vps51, Slc40a1, Rhoa, Dock8, Chd4, Dcxr, Fbxw11, Tjp1, Gal, Ctsh, Rps17, Ctbp1, Selenow,
Trim28, Zc3h7b, Rps11, Pfdn1, Abhd14b, Nr0b2, Hk1, Tns1, Ppp1r9b, Uqcrc2, Rnf5, Acox1, Unc5a, Wwc2, Fxr2, Ugdh, Glb1, Pah, Spred2, Hspa5, Kmt5a, Rab11b, Gldc, Cox7b, Ep300,
Agpat1, Prkra, Plec, Anp32a, Bsg, Mal2, Plat, Txn1, Snx3, Inhbe, Canx, Rps19, Prr14l, Capn15, R3hdm2, Slc6a8, Gatm, Nptxr, Dio1, Cpt1a, Mgat3, Rps15, Acaa2, Tpcn1, Hipk1,
C18h18orf32, Mbd3, Hand1, Tmem256, Chst10, Crb3, Pabir1, Mpc1, Btf3, Zmynd8, Selenof, Hrg, Cxxc5, Atp6v0e2, Atp5po, Babam2, Id3, Ubr4, Rai14, Anpep, Ltbp4, Furin, Maf1, Nit2, Pnrc1,
Copa, Sert1, Arid1b, Sostdc1, Ndufb11, Wnk1, Atp5f1d, Banf1, Rb1, Ermp1, Ptpn23, Mag, Ahcy, Ndufs7, Lage3, Tff3, Zfp36l1, Dram2, Zfp469, Mrpl15, Cnpy3, Slc66a2, Rbbp6, Tacr1, Perp,
Aspa, Cnot2, Slc6a18, Ncln, Fxyd2, Cpeb4, Tpp1, Glod5, Gabarap, Dlat, Marchf6, Larp4b, Dennd5a, Dpp7, Fat1, Cstb, Nr2f2, Adora3, Katnbl1, Tmem50b, Msrb1, Scoc, Ubl3, Kdelr1, Krt7,
Pccb, Inpp5f, Gclc, Slc16a1, Serf2, Hspe1, Src, C13h1orf115, Nlgn2, Col4a1, Ghdc, Ergic1, Fndc3a, Dnpep, Selenop, Col4a5, Ndufb8, Osgin1, Tmem176a, Tln1, Pgap6, Pecr, Shank3, G6pc1

Down-regulated or lower (326):
Aadat, Acaa1b, Acadl, Acss2, Adhfe1, Adipor2, Aifm1, Ak2, Akr1a1, Akr1b1, Alad, Alas2, Aldh6a1, Amfr, Anapc11, Ankrd13c, Anxa1, Anxa5, Ap2m1, Apcs, Apoe, Apoo, Aqp7, Arhgap18, Arl1,
Arl2bp, Armc10, Aspg, Atp1b1, Atp5f1a, Atp5f1c, Atp5mc2, Atp5pb, Atp6v1a, Bckdhb, Bkgd, Bola1, Bpgm, Bpnt1, Bri3, Bzw1, C10h5orf15, C1qbp, Calb1, Calm2, Calm3, Cbx6, Ccn2, Cd63, Cd74,
Cdc42, Cdc50a, Cdo1, Ces1c, Chchd3, Chd1l, Cisd1, Clta, Cmbl, Cndp1, Cnn3, Comt, Coprs, Cops4, Coq7, Cotl1, Cox5a, Cr1l, Cryab, Crym, Cryz, Csad, Ctsl, Cwc27, Cyb5b,
Cycs, Cyp2e1, D2hgdh, Dao, Dek, Dnajc8, Dpp4, Dstn, Dynlt3, Echs1, Eci3, Eef1b2, Eef1g, Ehd1, Eif3h, Eif5, Eif5b-ps1, Emc3, Enpep, Epcam, Ephx1, Ephx2, Esd, Etf1, Etfb,
Ezr, Faap24, Fah, Fahd1, Fahd2a, Fbp1, Fh, Fmo1, Fmo3, Folr1, Fth1, Fyttd1, Galnt11, Galnt2, Gamt, Gbe1, Gc, Gclm, Gda, Ggh, Glul, Gpr21, Gpx3, Grhpr, Gstp1,
Gstt3, Gucy1b2, H1f0, Haao, Hadhb, Hao2, Hdac6, Hmgb1, Hmgn1, Hnmt, Hnrnpk, Hnrnpm, Hspa4, Iah1, Ibsp, Id2, Id4, Igfbp5, Itgb1, Itm2c, Kcna2, Kdelr2, Klk1b3, Kmt5c, Lactb2,
Lamp1, Lmbrd1, LOC103690178, LOC302085, Lrpprc, Lyplal1, Lyz2, Macroh2a1, Mat2b, Mcee, Mdh2, Me1, Med1, Mgat4b, Mgst1, Mmp14, Mrpl17, Mrpl27, Mrpl43, Mrpl52, Mtarc2, Ncbp1, Ndel1, Ndfip1, Ndufa10l1,
Ndufaf8, Ndufb10, Ndufb7, Ndufs2, Ndufv2, Nedd8, Nfe2l2, Nherf1, Nit1, Nme2, Nop53, Npc2, Npm1, Nsa2, Nudt16l1, Odc1, Osbpl9, Pacc1, Park7, Pcolce, Pdia3, Pebp1, Pgam1, Pgrmc1, Phb2,
Pitpnb, Pkig, Plekhb2, Plpbp, Pmpca, Ppp1cc, Ppp1r18, Ppp2cb, Prdx2, Prelid1, Prph, Prps1, Psat1, Psma1, Psma4, Psmb3, Psmc1, Psmc2, Psmd2, Psmd6, Psme1, Psme2, Pth2r, PTHR1, Ptpn11,
Pts, Pttg1ip, Pxmp2, Rab11a, Rack1, Raly, Ran, Rbm10, Rbm8a, Rbp1, RGD1561181, RGD1564906, RGD1565889, Rheb, Rida, Rin2, Rnaset2, Rpl10, Rpl10a, Rpl12, Rpl21, Rpl23, Rpl32, Rpl39, Rpl6,
Rps20, Rps6, Rps8, Rpsa, Rraga, Rrp1, RT1-Da, S100a4, Sae1, Samm50, Sdcbp, Serp1, Slc22a1, Slc22a12, Slc25a10, Slc25a3, Slc25a30, Slc25a4, Slc3a1, Slc3a2, Slc7a12, Slco1a1, Slco1a8, Smad5, Snn,
Snrpel1, Snw1, Snx5, Sod1, Sparc, Spcs3, Spp1, Spp2, Srgn, Stat3, Stk38, Stmn1, Sub1, Suclg1, Sult1c2a, Dst, Sumo3, Swi5, Taldo1, Tceal8, Terf2, Tgm2, Tgoln2, Thada, Timm23,
Tm9sf2, Tmbim6, Tmed2, Tmem134, Tmem183a, Tmem252, Tmem50a, Tmlhe, Tnfsf12, Tomm20, Tpt1, Trappc6a, Tst, Txnip, Umod, Unc50, Uqcrh, Urod, Use1, Vdac3, Washc3, Wdr1, Ybx1, Ybx3, Zc3h15-ps3,
Zfp638
